# CPC008 HT29 6H-BRD-U88878891-10.0

Organism: Homo sapiens
Source: Enrichr library LINCS L1000 Chem Pert
Set type: genes differentially expressed after treatment with a drug or compound
Resource: https://clue.io/

Up-regulated or higher (15):
BAX, GAPDH, FZD7, FSHB, PLS1, KIT, DNAH3, PRB1, AKAP10, CCDC144A, H2AC11, EDA2R, RAD54L2, CLCA2, AKR1C1

Down-regulated or lower (10):
- RGS10 (regulator of G protein signaling 10)
- MTMR2 (myotubularin related protein 2)
- SH3BP5 (SH3 domain binding protein 5)
- AK2 (adenylate kinase 2)
- AASS (aminoadipate-semialdehyde synthase)
- ATP8B4 (ATPase phospholipid transporting 8B4 (putative))
- HEG1 (heart development protein with EGF like domains 1)
- IFT81 (intraflagellar transport 81)
- COLQ (collagen like tail subunit of asymmetric acetylcholinesterase)
- CR2 (complement C3d receptor 2)
